Organism: Homo sapiens
Source: Enrichr library RNAseq Automatic GEO Signatures Human
Set type: genes differentially expressed between conditions of a GEO RNA-seq study

Up-regulated or higher (250):
RP11-34P1.2, FSD1L, RBM41, RP11-680G24.4, SPP2, RP11-102M11.1, FAM171B, HNRNPU, HSPE1P10, LSM11, EIF2S2P3, BMI1, DNAH2, POLK, FRG1DP, HRG, RPS4XP5, AL365181.1, ZNF614, CLDN11, POTEI, ARHGEF12, NHLRC2, SMC6, RPL29P25,
GABBR2, IL11, A2ML1, TMEM35A, NPM1P26, MASP1, CPSF6, CTD-2319I12.10, SVOP, RP11-504G3.4, ZNF207, FAM107A, RPS12P27, TRPM7, TLCD5, PRDM1, HTN1, RBBP4P2, RP11-38O23.4, ZNF543, ELN, XX-CR54.1, PLD5, ZNF670, CCDC171,
ZNF107, ACP7, FAM163A, EIF2AK2, CSMD3, HOXB7, PAQR6, FGF2, ELAVL2, FAM9C, SLC13A3, TMOD3, RND1, CLLU1, MAEL, NPIPP1, IRAK1BP1, OR4A14P, RP4-803A2.2, LMOD3, ZNF816-ZNF321P, TRIM45, CRB1, BNIP3P25, TRNT1,
SAMD15, ICA1L, FAM110D, ADAM19, STAP1, DNAH10, NPIPB9, PCDH11X, XXBAC-BCX105G6.12, TM2D1, HNRNPA1P76, KLK10, ARL6, SYNRG, MINDY4, CXCL14, RHPN2, RP11-611O2.3, USP45, ANKLE1, TAS2R15P, MSX1, GNE, CLCN3P1, IL23R,
POU5F1, EPB41L4A, IFIT1, FTLP10, TRGV2, RP11-486A14.1, ILDR1, PLA2G4E, ZYG11A, GLRA3, AKNAD1, AL353898.1, DDX18P5, ZNF280C, INHBE, TEX9, SMG1P6, KCNJ16, NUP42, LONRF2, IGFL2, LTN1, CASD1, PPP1R27, AC009961.2,
RBM14-RBM4, H2BC26, GCFC2, SULT1C5P, TAB3, RP11-326C3.16, DPPA4, CFL2, TPH2, PPP4R3B, ERGIC2, SUMO4, LIG4, UBA3, KDELR3, IPCEF1, HSP90B2P, ORC6, MTRNR2L3, NEK7, H2AC11, KIAA0825, CEP112, ZNF114, BTLA,
LDHBP1, RP11-302B13.5, GNPDA2, RP11-153I24.5, ABCG5, NUDCD2, TTLL13, PPP1R12A, CCDC50, RP5-1063M23.3, NPAP1P2, FBXO22, RP11-30L15.4, RIMKLA, ZNF684, FLVCR1, TCEA1, RP11-58A11.2, CTD-2542C24.2, ZNF788P, NIPAL4, PAICSP1, RP11-749H20.3, DNAH14, GPR83,
BPIFB1, WNT16, SHOX, ZNF492, LSMEM2, DND1, RGS17, NTNG1, STK33, SPAG16, L2HGDH, KATNBL1, RPS15AP1, RP11-24B13.2, RP11-51F16.8, MTCO3P21, AC013474.4, PPIAP29, ZNF480, NME7, HNRNPA1P59, PLOD2, MTPAP, PRRG3, CTD-2083E4.5,
TRAPPC6B, SIX3, RP11-385D13.1, RP11-548H18.2, FOXI3, CALN1, IFI16, ABI2, AL022067.1, GAPDHP42, CD160, DLEU1, RP11-163E9.2, RP11-140L24.4, RP13-15M17.1, TMEM98, IDNK, KLC1, ARL14EP, DPH6, SYT16, GATC, THAP12P7, FAT3, CCDC152,
SIX4, CMBL, ZNF37A, CDH17, APOM, SRP72P2, RO60, RP11-277P12.6, DR1, ACTL11P, ZNF121, MTHFD2P1, KRABD5, CAMK2A, RWDD3, SIKE1, LRRC19, GPATCH2, RP11-697N18.1, MPST, SCD5, PKD2L2, PUS10, HNF1B, TAS2R64P

Down-regulated or lower (250):
ABCB8, ABCC1, ABCC2, ABCC3, ABHD14A-ACY1, ABHD2, ABLIM3, AC008074.1, AC138969.4, ACACB, ACOT1, ACOX2, ACTN1, ACVRL1, ADAMTSL2, ADGRG6, ADORA2B, AL513122.2, ALDH3B1, ALOX12B, ALPP, ALS2CL, AMIGO1, AP5B1, ARMCX7P,
ARVCF, ASIC3, ATG4B, ATL1, BAIAP2L2, BCAR1, BHLHE41, C1orf54, CA15P1, CAPN5, CASS4, CATSPERE, CCDC154, CCR12P, CD300C, CD300LB, CDH23, CDK20, CEBPB, CEBPE, CFAP410, CH17-64J14.4, CHN1, CIAO3, CLEC11A,
CLYBL, CMC4, COL13A1, COL23A1, COL8A2, COX4I1, CRABP2, CRIP2, CRYBG1, CSTA, CTD-2086L14.1, CTD-2192J16.22, CTD-2302E22.5, CTD-3138B18.4, CTSH, CYBA, CYGB, CYP21A1P, CYTL1, DAGLA, DAMA-236L13.20, DBH, DCHS1, DGCR6, DLC1,
DMRTC1B, DNAJB6, DRD4, EFNB1, EIF3K, EIF4BP6, EMP1, EPHA1, EPS8, ETV5, FAM151A, FAM20C, FASTK, FBP1, FGL2, FGR, FHL1, FKBP1C, GABARAP, GCLC, GDPD5, GGT7, GIPC3, GPX1, GSN,
HK2, HK3, IER5L, IFT122, IGF2BP2, IL17RA, ITGB2, KALRN, KAT8, KCNA10, KCNK13, KDF1, KDM2B, KDM8, KLHL25, KLHL3, KRT17P1, KRT18, KRT79, LEMD2, LGALS9B, LLNLF-176F2.1, LMNA, LPL, LRP3,
LRRC23, LST1, LYNX1, MAGED4, MCEMP1, MEGF6, MIER2, MIGA2, MMP19, MPO, MPP2, MPZL2, MST1L, MYOF, NAV2, NDRG2, NEFL, NFAM1, NLRC4, NPAS1, NTMT1, NUMBL, NUTM2A, PACSIN2, PCDHGA11,
PCDHGC3, PCOLCE2, PCSK4, PDK4, PFKFB1, PFN1P6, PI4KAP2, PICK1, PLA2G4A, PLBD1, PLCL1, PLEKHB1, PLEKHO1, PMP22, PODXL2, PPARGC1B, PRAM1, PRKAR2B, PTPRF, PWWP2B, RAB20, RAB34, RABGGTA, RASAL1, RBM11,
RBM38, RETN, RGCC, RGPD3, RILP, RIMBP3B, RP1-153P14.3, RP11-162P23.2, RP11-169K16.8, RP11-201K10.3, RP11-461G12.2, RP11-48B14.1, RP11-514O12.4, RP13-582O9.6, RP13-726E6.2, RPL7P1, RTN1, RUSF1, S100A16, SARDH, SDF4, SDSL, SELENON, SEMA3G, SEMA6B,
SERPINE1, SFXN3, SH3RF3, SHANK3, SHB, SHF, SIGLEC7, SIPA1L2, SLC16A3, SLC49A3, SLX1A, SMAD6, SMAD7, SPATA2L, SPATC1L, SPEG, SPSB1, SRC, ST14, SYCE1L, SYNGR1, TCEA3, TCIRG1, TCN1, TFCP2L1,
TGFB3, TLE2, TM4SF19-DYNLT2B, TMEM179B, TMEM219, TMEM53, TMEM91, TNFRSF21, TRAPPC2L, TRBV19, TRBV6-5, TTYH2, TUBB6, UBA7, UBE2E2, UBTD1, UNC5B, USP43, VPS37C, VSTM2L, VWA3A, WDR86, YPEL4, ZFP2, ZNF804A

Gene set: Macrophage Multinucleated Programmed Il15 GSE132270 1
Study: GSE132270
